Organism: Mus musculus
Source: Enrichr library HDSigDB Mouse 2021
Set type: gene signatures collected for Huntington's disease research
Resource: https://www.hdinhd.org/

Genes (935):
Gls2, Ckb, Slc4a8, Dnajc12, Lynx1, Pithd1, Unc93b1, Wdr70, Cdc37l1, Rhob, Zfp36, Mief2, Pus7l, Slc35h1, Nip7, Mpzl3, Anxa2, Zfand2b, Dkk4, Prodh, Cdh22, Pomgnt2, Akirin1, Fbxo4, Gpr160,
Cidea, Tex10, Fkbpl, Tmem266, Praf2, Cd274, S100a14, Itga7, Xpnpep2, Rnf122, Lrrc56, Eif4b, Chst1, Atf3, Aldoa, Mrps30, Purg, Kcnj4, Sqor, Tubb4b, Adam9, Adhfe1, Yrdc, Ptges, Artn,
Fut7, Exosc9, Mapk13, Tnip2, Ascl2, Hsf2bp, Rccd1, Dusp1, Stap2, Lrrc46, Tfe3, Pla2g1b, Tmem131, Nrn1, Trim12a, Lta4h, Bysl, Cnpy4, Tm6sf1, Mtmr11, Chgb, Ttc12, Rph3al, Nkain1, Pcdhb18,
Sil1, Prmt8, Ifitm10, Gstz1, Sh2d5, Lgals3bp, Fez1, Dysf, Lin7b, Mtfmt, Dhcr7, Dhx58, Mmachc, Ttc9, Clta, B2m, Ggt6, Notum, Exoc3l4, St8sia4, Rgs2, Jarid2, Arhgef4, Acsl6, Adora1,
Id1, Rras, Ttc39c, Slc2a4, Bbs10, Qrfpr, Copz2, Tob1, Kcnj11, Hp, Fam227b, Camk4, Tm7sf2, Nmnat3, Bcat2, Rab7b, Krt18, Sh3gl3, Mapkapk3, Irak4, Wipi1, Rps6kl1, Adi1, Adam23, Elk3,
Nme5, Ap5s1, Katnal2, Kcnc4, Egln1, Ifnar2, Pmfbp1, Pcdhb16, Irf7, Rhobtb3, Fbxw10, Bnip3, Fads6, Tet1, Tm2d2, Krt4, Hsd11b1, Gjb5, Atp6v1b2, Zdhhc22, Sh2d3c, Serinc2, Tmem102, Trpv2, Aqp5,
Cdk18, Sun3, Col26a1, Krt222, Cd48, Wnt3a, Eif2b3, Hoxc6, Msmo1, Dna2, Stc1, Syt3, Styxl1, Stat3, Septin3, Slc25a33, Gjd2, Rgs10, Tspear, Tcea3, Gnaq, Cnp, Pcdhb13, Sec22b, Kcnn3,
Atf4, Mrpl9, Spata6, Hadhb, Rnf34, Galnt14, Med7, Fgf11, Rpp38, Slamf9, Gpat3, Itpkc, Armcx6, Ppp1r15a, Th, Slc5a1, Ufsp2, Ntrk1, Pcdhb7, Tph1, Gm2a, Rnf217, Slc25a16, Chchd2l2, Sytl1,
Bdh1, Nkiras2, Snapc1, Cklf, Acot6, Cercam, Pcyt2, Washc3, Pigc, Rora, Cstf3, Rsph9, Vegfa, Nr2c1, Mat2b, Klf1, Trim21, Ccnd1, Rras2, Rmnd1, Efna3, Cpz, Baiap2, Stac2, Gmeb1,
Hs3st3b1, Sdcbp2, Rdm1, Begain, Lingo3, Helz2, Sec14l2, Prdm9, Mis18a, Gsdma2, Nr1d1, Pde4d, Srd5a1, Fam204a, Ldb1, Fndc3a, Acads, Pdlim2, Cfd, Faxc, Ndrg2, Plxdc1, Nxnl2, Gpr135, Rab13,
Lgmn, Tnnt1, Pmel, Actn3, Gprc5c, Rgs7, Idnk, Otor, Dnajb12, Moap1, Tmem217, Tacc2, Asrgl1, Upk2, Rnf125, Fam162a, Parp16, Tdrkh, Srp14, Plcd3, Gpnmb, Csgalnact1, Usp18, Tor3a, Sypl2,
Trmu, Rab40b, Hoxd1, C2cd4a, Gtpbp4, Vav3, Adgre5, Fndc5, Vash2, Ints11, Rab20, Gtf2f2, Plpp2, Ifnar1, Scml4, Comt, Clba1, Drc12, Trmo, Catsper2, Marchf11, Sdcbp, Rspo1, Hmox1, Bcl2l10,
Plcb1, Ica1l, Sytl4, Tro, Stx3, Isg15, Txlng, Gucy1b1, Mocos, Aldh3b2, Tlcd3b, Ampd3, Dmac2l, Zbed3, Terf2ip, Fam43b, Hopx, P4htm, Scin, Mx2, Il6, Taf13, Il10rb, Ppp4r4, Bhlhe40,
Anxa8, Ifi27l2b, S100a5, Kctd14, Cers5, Nrep, Lancl3, Adamtsl2, Pih1d1, Wnt4, Brinp2, Spata7, Dus2, Naaa, Ptprn, Dhdds, Prrc1, Kctd16, Cdyl, Snx15, Nln, Nr2c2ap, Mmp19, Il27, Casp8,
Dnai2, Tmem38b, Mrpl44, Ulk1, Uba7, Tjp2, Slc4a4, Prickle1, Aldh1a7, Susd4, Kctd11, Mtg1, Sdf2l1, Rpp40, Syce2, Ptprn2, Chka, Blcap, Smug1, Cep19, Pcdhb19, Mul1, Lrcol1, Ube2ql1, Ergic1,
Ntsr2, Kif26b, Pcolce2, Hexb, Mcfd2, Rbm11, Gask1b, Hyal1, Slc43a1, Fos, Sprtn, Tmem41a, Chrna3, Lgals9, Tekt1, Inpp5j, Dpep2, Pycr1, Aatf, Adpgk, Casp6, Eif2a, Acp5, Mgst2, Cxcl14,
Cenpv, Fip1l1, Sik1, Il15ra, Tlr4, Rassf7, Fhad1, Oxa1l, Sigirr, Spns1, Syt12, Rbpjl, Cox7a2l, Fads2, Cttnbp2nl, Trmt6, Gstt2, Tango2, Setd4, Pef1, Rnf128, Trim43c, Ankrd37, Tubb4a, Nosip,
Cbll1, Egln3, Cdyl2, Stard5, Pde10a, Xkr8, Pvalb, Lcn2, Actrt3, Prrg4, Mdga2, Pex16, Avpi1, Slc26a11, Slc25a1, Pfkfb2, S100a10, Nabp1, Ero1a, Mvd, Pdcd2, Letm2, Galt, Tmem135, Tpsb2,
Prkag2, Dpysl4, Ghdc, Nat1, Arrdc3, Rhbdl1, Parp3, Pwwp2b, Cbr4, Fbxo8, Sphk1, Rnd1, Arhgef2, Tpd52l1, Fdft1, Tti2, Gtpbp2, Il23a, Rnd2, Napb, Mad2l1bp, Rhag, Dnajb9, Steap3, Otub2,
Capsl, Plcd1, Afap1l1, Apool, Wdr12, Tbc1d30, Egr1, Fbxo36, Xpa, Tspan2, Zbtb9, Mcam, Nr4a1, Erbb3, Amhr2, Tmprss7, Tubb2a, Prdx6, Alkbh3, Actl9, Clu, Grhpr, Isca1, Ascl3, S100a13,
Add3, Spink8, Grk4, Nrp2, Bmp2, Nim1k, Sirt3, Actr6, Commd2, Fetub, S100a4, Galk1, Ctr9, Sirt6, Gpr150, Htra4, Mdfi, Acer2, Phlda2, Mta2, Cyp27b1, L3hypdh, Tspyl2, Rbms3, Cdc42ep2,
Cxadr, Bcar3, As3mt, Nkiras1, Wdr25, Cfap70, Clk3, Fastkd2, Pirt, Cavin1, Cfap263, Thoc6, Renbp, Ngrn, Cyp46a1, Tst, Habp4, Plaat3, Ifngr1, Kif26a, Abhd14a, Gsta13, Ptgs1, Rcbtb2, Gbp2b,
Medag, Gstm7, Wfdc12, Pbx2, Hs3st5, S100a16, S100a1, Dcun1d5, Zcchc12, Cdk5rap1, Birc2, Mpv17l2, Smarca2, Ecd, Rmc1, Ciapin1, Mrps23, Sulf2, Tmem255b, Pla2g5, Lpxn, Trappc14, Jun, Tamalin, Pmvk,
Chchd2, Mogat1, Plk2, Wnt3, Fem1b, Utp3, Smad6, Mindy3, Aldh5a1, Pkp1, Coa8, Fabp3, Srfbp1, Dydc1, Mtres1, Cela1, Magix, Abhd13, Clcn5, Yipf2, Batf3, Cgrrf1, Arl4a, Srp72, Tubb2b,
Slx1b, Scfd2, Rhbg, Stx18, Rnft1, Coq10b, Plk3, Dapk2, Tsc22d3, Hmbs, Snap25, Abat, Rnf151, Dcaf13, Slc16a3, Trim25, Arl6ip4, Serpinf1, Mpc1, Nucb2, Mcm3ap, Rab33a, Dnajc22, Rnmt, Bpifb1,
Abcc3, Ifi44, Acsl3, Myd88, Creg1, Clpx, Cln6, Mst1r, Ociad1, Map3k8, Mppe1, Slc25a53, Adora2a, Gng7, Slc22a15, Cdh2, Cyb561d1, Cox4i2, Ass1, Noxa1, Slc26a4, Ier5, Rem2, Pnrc1, Pdgfrl,
Pcdhb4, Rab26, Npc2, Naprt, Tmem44, Nrg1, Tspan5, Acss2, Pcdhb15, C1qtnf1, Hax1, Ghitm, Ccdc32, Gucy1a1, Sp110, Aldh3b1, Twf1, Ormdl3, Pdcd10, Klhl8, Ccny, Ccl11, Tnfrsf12a, Lysmd1, Rraga,
Galk2, Zpbp2, Socs3, Pigl, Ptpn18, Mrpl48, Ficd, Septin11, Ninj1, Cebpg, Prkcb, Vtcn1, Myof, Ndufv3, P4ha1, Gja4, Zfp3, Wwox, Pcgf5, Klhdc3, Dkk3, Sec24d, Il11, Phospho2, Mpst,
Spg21, Smad4, Ypel5, B3gnt2, Dram1, Tgif1, Fgd2, Litaf, Ier2, Gpr50, Nacc2, Acot8, Neil2, Fntb, Fstl3, Slc2a5, Ifi30, Atp6v1g2, Ddx28, Nudt18, Casp4, B4galt7, Cth, Bcl2l1, Dcun1d4,
Pes1, Mapk6, Gpkow, Arhgap18, Rangrf, Tagln3, Nrip3, Ddit3, Abhd14b, Phrf1, Usp27x, Tmem231, Scamp4, Slc18a1, Gipr, Gstm2, Mterf4, Rnf19b, Vpreb3, Trpm1, Slc51b, Pmpca, Tom1, Plpp7, Slc25a29,
Cebpb, Hoxb4, Lactb, Enc1, Shc4, Ccdc71l, Tnfrsf9, Ykt6, Gmppb, C2cd4b, Cfap298, Slc22a17, Spag1, Cd70, Coq8b, Trappc2b, Serpinb9h, Krt8, Fbxl6, U2af1, Arrdc4, Cwc27, Txnl4b, Aldoc, Fam20c,
Hs3st3a1, Stat2, Rhpn1, Csdc2, Gabrd, Fdps, Plpp5, Ocm, Tex101, Slc60a1, Trim6, Ncam2, Dcaf5, Hsd3b7, Cdkl3, Clybl, Gch1, Psmb8, Procr, Maged2, Septin10, Cbs, Nsdhl, Arsk, Clcnkb,
Dgat2, Fars2, Matk, Nr4a2, Nprl2, Rhoc, C1qbp, Thg1l, Lmo1, Atf7ip, Tmem117, Ppara, Plcl1, Abraxas2, Lypd2, Plod1, Gsn, Blnk, Hoxc4, Afmid, Pcca, Fzd4, Spats1, Tsr3, Prpsap1,
Ddit4, Edc3, Ppm1j, Elovl3, Ppil6, Anxa5, Tefm, Mgat1, Cdhr2, Dusp15, Dyrk3, Pgf, Gmppa, Lama3, Tm4sf19, Camk2b, Ier5l, Lamp2, Apoc2l, Galntl5, Tekt2, Fam98c, Vta1, Hoxc8, Fam98a,
Plcd4, Plaur, Slc45a3, Pdk1, Icos, Tor4a, Prss53, Arhgdig, Sparc, Hmgcl, Btg2, Snx32, Calr3, Ift27, Fam241a, Tnnc1, Vegfb, Pnpo, Tceanc2, Zcwpw2, Arrdc2, Cdk7, Btn2a2, Sox18, Cebpd,
Camp, Glrx, Cfap300, Pfkl, Entpd2, Phyhd1, Slc44a3, Junb, Sirt2, Hoxc5, Tgm1, Cilp, St3gal6, Srr, Gfra3, Cxcl16, Stc2, Kif27, Hpca, Chrna5, Dpp7, Wnt5a, Scgb1c1, Fastk, Trib3,
Arfgap1, Gamt, Csnk1a1, Dennd2d, Kdelr3, Slc25a17, Rpf2, Lrrc10b, Rflnb, Pinx1, Tuba4a, Nxf3, Sertad3, Jmjd6, Smap1, Kdm5b, Tmem223, Bet1l, Igdcc3, Slc17a9, Plod2, Upp1, Slc4a10, Ttc1, Phf7,
Elovl4, Htra1, Pi16, Btg3, Gprc6a, Rgs11, Tbx4, Nit2, Timm50, Clgn

Gene list: Genes Down-Regulated In Baseline Differences In PC12 Htt-Q74 Vs PC12 Htt-Q23 Cells PMID28499347
Study: PMID:28499347
